Set: CRCGN015_MCF10A_48H:G09
Species: Homo sapiens
Database: Harmonizome dataset Carcinogenome Chemical Perturbation Carcinogenicity Signatures
Description: 2-chloroacetophenone 11.33 um perturbation at 48 h in MCF10A (Carcinogenome)
Set type: small molecule perturbation
Association: gene-small molecule perturbation associations by differential expression of gene following small molecule perturbation
Measurement: gene expression by L1000 assay

Increased expression (9):
- SSBP2 (single stranded DNA binding protein 2)
- CCDC92 (coiled-coil domain containing 92)
- CIAO3 (cytosolic iron-sulfur assembly component 3)
- SNX11 (sorting nexin 11)
- RRS1 (regulator of ribosome synthesis 1)
- AXIN1 (axin 1)
- ZNHIT3 (zinc finger HIT-type containing 3)
- CXCL13 (C-X-C motif chemokine ligand 13)
- SDHAF1 (succinate dehydrogenase complex assembly factor 1)

Decreased expression (13):
S100A8 PLK2 MSMO1 CYCS FKBP4 VDAC1 HMGCS1 ATP11B CD24 ADGRG1 ZNF254 SHC2 SLCO4A1
